Gene list: A_CA_04_2009_4dayMOI-10^6_None_GSE37569
Species: Homo sapiens
Database: Harmonizome dataset GEO Signatures of Differentially Expressed Genes for Viral Infections
Study: GSE37569
Link: http://www.ncbi.nlm.nih.gov/geo/query/acc.cgi?acc=GSE37569
Set type: virus perturbation
Association: gene-virus associations by differential expression of gene following viral infection
Measurement: gene expression by microarray

Increased expression (300):
CCNF, HERC6, OGFR, SLC11A1, TANK, CPAP, TIMP1, HLA-E, TIPE2, CXCL10, DEPDC1B, RLN3, MYO5A, SAMD9L, MAP3K14, PSMF1, NAA50, RPP25, NRK, MLEC, NAMPT, SHMT2, ERCC6L, F10, TNFRSF11A,
CH25H, CEP170, AURKA, EVI2A, CD69, AQP9, TUBE1, EFEMP2, CD84, PRMT2IP, SERPINI2, TAF12, EXO1, ARL11, KIF2C, ARHGAP9, LAIR1, ECT2, FANCI, PRR11, ASF1B, TMEM252, SIRPB1, ZC3HC1, MSR1,
PSMD10, PPT1, TNFRSF9, CCNB1, PARP8, CDC45, MLKL, NCF2, TIMELESS, CDH8, PSAT1, INA, CCNYL1, SMAP2, DTL, IFNG, RIOX2, TROAP, CTSZ, RAD54B, RETNLB, CXCL12, GTF2F1, GLIPR1, POLE,
NUF2, ALG5, TK1, WDHD1, CGAS, MAGOH, ANKRD1, PILRB, LILRB4, DCLK1, GPR35, SERPING1, TMEM167A, EYA4, CD86, ARHGAP15, CENPW, ASCC3, LMAN1, CBL, GINS4, RELT, SUV39H2, PALB2, ISG20,
CYP2R1, SLA, CORO1A, GUSB, MMP25, MRPL45, CYCS, HAS2, ASPM, KNTC1, SBNO2, CYP7B1, NEDD1, CA13, TECTA, PIGN, PRIM1, CDKN3, HOMER1, LHX6, LRRC55, HAS1, OAS1, ERAP1, TGM1,
UTP23, CCND1, NNMT, MED9, TOR3A, COQ7, SLC7A11, HMMR, KHDC1L, KNG1, KPNA3, GIMAP1-GIMAP5, PMPCA, SNRPD1, ELF1, NCAPD2, PRELID3B, MSX2, SLC28A2, LIG3, FCGR1A, ADAR, KIF20B, CPSF2, CCL13,
PDE10A, RFC3, ADGRD1, FKBP2, SLFN13, RIGI, TMEM273, S100A14, CHAC2, GNPTG, CLEC4A, EIF4ENIF1, DPY19L1, SSR3, LGALS3, MGAT4C, SLC15A3, COL15A1, GPNMB, THEMIS2, ZNF142, GEN1, SERPINB8, ALDH1B1, ALOX5AP,
MTHFR, SELL, ORC3, JAK2, SASH3, TYROBP, FCF1, INO80C, MCM4, RAD18, RIOK3, MYT1L, ASIP, ECHDC1, NASP, MRPL35, ZDHHC12, SERINC2, RPS2, SGO1, PUS7L, MXD3, DHX58, NKTR, XAF1,
CCNE2, BATF, PPP2R3C, IKBKE, TPD52, GSDME, IFIT2, CEACAM1, WAS, LOC102288414, PNPT1, CENPN, NOL10, ECE2, PIK3AP1, TIGAR, CYSLTR1, KNL1, CXCR1, AIMP1, UMPS, HASPIN, PHF19, APBB1IP, CAPG,
C18ORF21, GPR160, BMERB1, USP18, CFB, METAP1, TNF, CDCA8, CCNE1, RACGAP1, IRF8, RRM1, PSMD14, NUSAP1, TIPRL, PPIB, CENPH, SGO2, CDC7, SCPEP1, NUP43, CLEC5A, MEP1B, UNG, UBE2F,
CREB5, MCM3, PSME2, RAC2, NSD2, IZUMO1R, NOP56, ARMH3, AP1S3, N4BP1, PKM, PRCP, APOD, KRT76, IQGAP2, NUP62, FGD2, DLGAP1, NAV3, TGFBI, CHTF18, OIP5, SLC49A3, CALHM6, TMC3,
FOXD4, EXOC1, PTGS1, STAT4, OR2AG2, CATSPER1, ZCWPW1, TLR4, FAM110B, AKR1B10, IL2RA, SEC22B, SLAMF9, PLCG2, CYP11A1, TRIP13, TAF1D, CORO2A, BID, RAD54L, CD2, RNF126, RIPK3, TUT7, RGS10

Decreased expression (300):
CLDN8, ECE1, ALDH1A1, MYO3B, ABCA5, SGIP1, FBLN5, C11orf87, FZD2, B3GNT4, NPTX1, POLR3GL, ITPRID1, MAP1LC3A, ANTKMT, PURG, MPDZ, CDC23, CDK11A, PTPN13, PPDPF, SLC16A9, PLEKHH3, ATRN, TSPYL5,
PLCL1, EPB41L4B, AKAP7, NOBOX, TMCC3, SCRN3, CCDC42, C9orf152, GID4, DNAI4, LRBA, CALB2, SLC4A5, NDUFB8, KIAA1328, P2RX6, GPATCH8, FUNDC1, GABBR1, PLEKHH1, CDC14B, PPM1B, TKT, KLHL8, SLCO2B1,
MEX3B, ANGEL2, GLCE, FBXO31, ARHGEF18, CERT1, OTX1, BTBD8, DNAI1, RUNX1T1, ZSCAN18, SMURF2, CPVL, MASP2, PXMP2, VSTM2B, CACNA1B, ADCY1, TNRC6A, CLDN10, TBATA, UBL4B, MGAT3, PDE11A, ANKRD6,
RALGPS2, PPID, ZNF519, ADAM33, KLHL21, ABLIM2, C10orf90, TRUB1, ZKSCAN1, ARHGAP44, RPTN, MYO1H, SMOC2, DNAJC19, RPS6KL1, SLC25A4, KIFAP3, RBM5, TNRC6B, HCFC1R1, DCDC2, FZD8, ZFR2, TMEM212, TMEM232,
NIT1, ARHGEF9, TFAP2D, ROCK2, ZCCHC8, ALDH6A1, RGS11, LNX1, BRWD1, BPIFB2, MATCAP1, SLC19A3, CAMK2N1, SLC23A1, USP33, SH3GL2, PGC, TTC34, EPS15, LAS1L, HP1BP3, DDHD2, MBTD1, BEND7, ELAPOR1,
STAG1, CDIPT, CHAD, LRRC3B, CLIC5, PDE3A, MAGIX, CABIN1, ANAPC1, NAA35, PARD3, ZNF287, ANTXR2, TBC1D30, ATRNL1, C5, SCN5A, DOCK4, EPN2, ATP6V1B1, NAXD, VWC2L, ADRB1, TSPYL4, ASXL2,
MARF1, PRPF6, PCNX4, ABCA9, AGPAT4, LUC7L2, STK36, CDH7, OLFM2, WTIP, SPICE1, ENDOG, VWA8, ZNF23, KIF1B, NUDT7, LRRC56, RAMAC, NMNAT2, RCBTB1, ZNF613, CFAP251, SWT1, LSAMP, MLC1,
AVPR2, KIFC2, TAFA5, BTBD2, SYNM, C17orf58, MYO1B, ADGRL3, INMT, ODAD2, TRIM62, BCLAF1, PLA2R1, SYN3, CHADL, MAP3K2, DUSP26, CNMD, TEKT2, TYR, PDE7A, BNC2, RLBP1, DBNDD1, PCDHAC2,
KAZALD1, VWA5B1, NAPB, FAHD1, LETMD1, MMUT, SPMIP6, MYCBPAP, GSTA5, JUN, KCNF1, FAT3, HSBP1L1, ZBTB4, FERMT2, AARD, HNF1B, FHIT, ABHD14B, DENND11, UCP3, SENP2, RPS16, TBX3, SLC26A8,
ZNF764, PLAGL1, PLAAT1, HAGHL, BEST3, UPK2, GOLM2, ARL3, NECTIN3, SNX21, DNAI7, SOD1, WDFY3, BCOR, SOS2, USP48, SLC16A8, DPP4, FOXO1, KCTD16, CFAP57, RGMA, ZFP82, DAP3, GPC5,
COLQ, RO60, PMP22, ENAH, IGSF10, HSD17B2, FMNL3, TAFA1, TRPA1, CYP4F8, C11orf65, TLE1, NTSR2, RAC3, HEXIM1, CMC4, C1orf115, ABHD18, CADM2, RPRD2, TRPM3, GOT1L1, CHCHD7, NSD1, DEXI,
GOLGA7B, ABCD4, GRIP1, LRRC26, PRPS2, RELN, DSTYK, SAP18, SYF2, PRR29, WNT10B, UGT2B10, CABP5, NIPAL4, RAB3A, EPHA4, ITGA8, USP9X, SLC5A12, HTR1D, SCRIB, TOP2B, DEGS2, MAPT, CIB3
